Gene list: LJP005 HCC515 24H-erlotinib-0.12
Species: Homo sapiens
Database: Enrichr library LINCS L1000 Chem Pert
Set type: genes differentially expressed after treatment with a drug or compound
Resource: https://clue.io/

Up-regulated or higher (68):
ABAT, ABCC5, ABLIM1, ALDH1A1, AMIGO2, ATP6V1D, C1S, C3, CCNG2, CDH3, CILP, CRIP1, CRYAB, CYP4B1, DDX17, DHCR24, DNAJA3, EFNA1, EMP2, FARP1, FGG, HMOX1, HSPB8, IDH1, IRF9,
KDM3A, KIF5C, LBH, LITAF, LOC100272216, MFAP5, MUC1, N4BP2L2, NEAT1, NFATC3, NPIPB3, NUPR1, PDZK1IP1, PEG3, PKD1P1, PLA1A, PLPP1, PPL, PROM1, QPCT, RBM47, SCGB2A2, SCNN1A, SCUBE2, SERPINF1,
SKAP2, SLC1A1, SOBP, SYT17, TARP, THBS2, THBS4, TIMP3, TMEM135, TMSB15A, TNS1, TOX3, TTC39A, UGDH, VAMP1, VDAC1, WFDC1, ZNF91

Down-regulated or lower (43):
ADAM12, ANXA1, APOBEC3B, ARL4C, BASP1, CCND1, CLC, COL6A1, CXCL8, DUSP6, EREG, FABP5, FKBP14, FOSL1, FXYD5, GRIA2, IER3, IGFBP4, IL1RN, LPL, MAFF, MDK, MT1M, NET1, NETO2,
OPHN1, PDE4B, PHLDA1, PHLDA2, PMEPA1, PPARG, PRKCA, RGS2, S100A2, SAP30, SFRP1, SLCO4A1, SNRPB, SRGN, TGM2, TIAM1, USP6NL, XPNPEP1
